# TMEM9

Organism: Homo sapiens
Source: Harmonizome dataset LINCS L1000 CMAP CRISPR Knockout Consensus Signatures
Set type: gene perturbation
Association: gene-gene associations by differential expression of gene A following perturbation of gene B
Measurement: gene expression by L1000 assay

transmembrane protein 9.  (NCBI Entrez Gene Database, 252839)

Increased expression (250):
EEF1A2, NELL2, DEGS1, NVL, SLC6A8, LPCAT1, IL7R, AKR7A2, APMAP, TARP, ADO, FASN, MYBL1, LTBP2, USP7, CLGN, CDC20, BIRC5, NR2F1, AURKB, SLC38A1, FOXM1, DPYSL2, CCNF, SLC3A1,
DCXR, ANXA6, IMPA2, CCL5, PRKCZ, NFATC3, FST, WNT5A, HMG20B, TCFL5, GTSE1, STUB1, PRDX2, NEFH, PIMREG, ESRP2, KDM5D, MYBL2, LYZ, AGR2, TEAD4, GSTM3, RAB13, VNN1, SLC1A1,
PAPSS2, CD9, PLK1, LTBP4, NT5DC2, FBLN1, SHB, NQO2, CDCA3, HOXC6, S100P, MAP3K5, ERI2, TGFB1, FBP1, PRKACB, COL6A2, SRM, INTS1, TRMT5, RUVBL1, BANP, DES, SDC1, ZNF423,
TSPAN13, ELOVL6, RBM38, C7, AKR7A3, ZNF274, BMP2, TRAPPC4, KAZN, GALNT6, MMP9, SLC37A4, KIF20A, PCSK1N, TPM2, TBC1D9, ZNF329, RNF187, PAK1IP1, CDC7, NUCKS1, RNASEH2A, SPON2, UBE2S, CAMP,
NBEAL2, FEN1, CBS, G0S2, NUDT1, DGKZ, HOXC10, CHEK2, EIF3B, ELAC2, SPAG5, TMSB15A, CGA, RNPS1, LRRC47, GAL, LTBP1, PACSIN2, PDLIM7, CRISPLD2, RLIG1, TMEM106C, DCAF10, KRT18, DACH1,
CDC25B, ODC1, DSE, EDNRA, IGFBP6, NKX3-1, TBC1D30, RNF167, PLN, H1-10, CERK, G6PD, PBX1, FBXO28, OLFM1, PMM2, AP2S1, CD320, JMJD6, ZNF544, PPP3CB, GSTT1, MRPL20, BNIP3, TOB1,
TUBB6, G3BP1, PIEZO1, SLC2A4RG, SAC3D1, MTCL1, DBF4, FLNA, PLXNB2, POGLUT2, MIOS, DGCR8, TBC1D16, ITPR3, REEP1, LBR, HMGN4, INTS6, CACNA2D2, FUT1, MAZ, NARF, MB, COL4A3, DDX39A,
EPHB4, CLC, PPDPF, DLGAP5, USP48, VPS72, ABCA7, CAD, BRCA1, PSPH, KIF4A, ACSL1, RAB20, SLC25A11, NADK, MAP7, SDC4, OIP5, MYL9, NUCB1, POMZP3, GUK1, PTP4A2, MRPS34, TAF15,
CBR3, LONP1, COL1A2, DDAH1, KIF18B, BOLA1, SPC25, SLC35E2B, OBSL1, PPP2R3B, PLCB3, GINS1, ERBB2, PRRC2A, ZMYM1, TSPAN4, SLCO4A1, NTHL1, ACADVL, CEBPA, MCM7, TECR, EIF1AY, GNA11, SIDT2,
MOK, IQCE, BABAM1, EHBP1L1, DTYMK, TFF1, NME3, TYROBP, TACC3, GRWD1, QSOX1, TROAP, ZDHHC4, HADHA, KIFC1, TK1, GPS1, LCMT2, PTOV1, ABCA3, VANGL1, NPTX2, GNPTAB, USP13, CENPT

Decreased expression (250):
TNFSF10, GNAS, IFI27, IFI44L, PUF60, MX1, CNN3, EMP1, CXCL10, FGB, TM4SF1, ANXA1, RALB, TRIM22, ALDH1A1, FABP5, FOLR1, IFIT3, ITGA6, PRSS23, CP, F3, IFIT1, GPX2, CD200,
DEPTOR, GGH, EYA2, EPHB2, GABRP, FABP7, KLK10, AREG, S100A2, CMAHP, SPTBN1, MYOF, PLSCR1, EDN3, SPON1, FGF9, KRT5, SAT1, CEACAM1, GSN, CLCA4, NT5E, AKR1B10, NRCAM, HSPA1A,
FGA, IFI16, SERPINB2, OAS2, GLUD2, C3, KRT6A, FGG, MSX1, IFI44, KLK6, SERPINB9, FOXG1, FCGBP, UBE2L6, CFI, SATB2, ASPH, GADD45A, IKBKE, SCGB2A1, ATP6V1H, PLAGL1, STK38L, RUBCNL,
OAS3, UPK1B, RSRC2, SPATS2L, FAM171A1, TSPAN7, OAS1, B2M, TGFBI, OLFML2A, UCHL1, BTG3, GRAMD2B, SST, PCDH9, ATF3, MECOM, AGT, DDX11, CLEC2B, GBP1, OXTR, EIF2S3, PRAME, DOK5,
LIMS1, CLIC5, PMAIP1, SLC1A3, SCD5, REXO2, IGFBP5, BBOX1, SOX9, EMC2, FNDC3B, C21orf91, PLAU, ZNF706, RTP4, EMX2, RPS27L, DUSP10, RSAD2, ATP6V1C1, RELB, TRIM29, RPS6KA3, LRP4, PEG10,
CXADR, IMPA1, FGF1, ELMO1, FHL2, MRPL18, PPP2CB, KLK7, FZD6, SLC4A4, MX2, LMBRD1, DRC9, MBD2, CLDND1, MYO1C, ARHGEF6, LGR5, RAB1A, MET, CHMP5, IFIH1, PPA1, DKK1, AGPS,
SERPINB3, GCNT3, DDX21, CDK7, EGR1, COPS5, IFI6, SERPINA5, ATP2B4, MXRA5, TXN, S100B, ISG20, MYO1B, CEACAM5, CASK, MT1G, PLEKHB1, APOC2, MPC2, KRT15, LGALS9, RGCC, CYP1A1, STAT1,
HSP90AA1, GLRX, PIGR, GATM, ID4, HNMT, SP100, CRYAB, BEX4, SOX17, RBMS1, ME2, SLC35G2, SLC12A2, CDK2AP1, CHMP2B, TMPRSS4, GPA33, DEFB1, PEA15, DPP8, AZIN1, VSNL1, CCN2, DEPP1,
POSTN, NFKBIA, CYC1, ABCA1, RIDA, PLPPR4, GSR, ABLIM1, MUC16, MT1E, MTUS1, MOB4, OAT, KRT6B, BPNT2, TMOD3, SQLE, ANXA2P2, POLR2K, TMEM126B, ZFHX4, BIK, IRF1, HSPD1, ARHGEF2,
PHF11, SSR3, GIMAP5, S100A10, NCK1, TSPAN31, XIC, IL18, F2RL1, DARS1, HERC6, ATP5F1C, TSPAN6, DCTN6, PCLAF, POU4F1, MFAP5, CADM1, A2M, NDUFV2, COQ10B, AHCYL1, OSTF1, SPINK1, KLF4

Link: https://ncbi.nlm.nih.gov/gene/252839
